Organism: Homo sapiens
Source: Harmonizome dataset CMAP Signatures of Differentially Expressed Genes for Small Molecules
Set type: small molecule perturbation
Association: gene-small molecule associations by differential expression of gene following small molecule perturbation
Measurement: gene expression by microarray

Increased expression (98):
ABCD1, ACTA1, ADA, ADORA1, AGT, ALDH1L1, ALDH4A1, ALG12, ANGPTL2, ANK3, ANKH, BEGAIN, BTBD7, BTF3P11, CAPN3, CCDC57, CDA, CELA2A, CENPT, CNMD, CNNM4, COPE, CST4, DEPTOR, DSP,
DTNA, EEA1, EPHB4, EPS15L1, FABP3, FBXL7, FGFR1, FJX1, FLRT2, FLT1, FSD1, GSG1, GSPT1, GUCY1B1, HFE, IFITM1, IGHG1, IL17RC, IL1A, KAT8, KCND3, KCNQ1, KCTD13, KIAA0319L, KIDINS220,
KLF3, KRT18, LETM1, LPCAT3, MYOF, NCS1, NFATC1, OSBPL1A, PADI2, PAPPA2, PBX2, PCBP4, PKIA, PLEK2, POLR2L, POMZP3, PRKN, PSG11, RHBDF2, RNF25, SAFB, SBF1, SELPLG, SEMA3C, SERPINE1,
SFI1, SIPA1, SIX3, SLC27A5, SMG1, SNAPC2, SNAPC5, TBC1D1, TENT5C, TGFB1, TICAM1, TM4SF20, TP53TG1, TSC22D2, WIZ, WWC1, ZFTRAF1, ZNF428, ZNF473, ZNF518A, ZNF696, ZNHIT2, ZSCAN31

Decreased expression (97):
LOC100287590, KLHL28, PLAT, ZFHX4, SETBP1, NKX3-2, H4C4, CCDC9, VEGFC, TNFRSF8, RELB, RIOX1, MAGEH1, LOC100286895, FRS3, FARP2, DSCAM, CELSR2, TIGD6, TCTN2, SIGLEC9, BTF3P12, TONSL, NTSR1, ZNF778,
MAPK8IP1, RSPH14, LEFTY1, CNTLN, TRAPPC14, SLC9A5, POM121L2, PTPN4, IL3RA, IL2, CDHR2, NDE1, ECM2, MUL1, ZNF816, CORT, AEN, ST8SIA5, CDR2L, CD70, LINC00216, MEFV, LSP1, CD34, NOD2,
INO80D, SPHK1, MRNIP, H2BC11, POMT1, TBC1D19, POR, GPR35, TNFSF4, BAMBI, CLIP2, POU5F1B, DGAT1, ZNF76, DENND2B, PLCB3, FOXC1, HEMK2, TAB1, GRPR, ERN2, CDH10, SPSB1, FOSB, NXPH4,
ZNF324, IMPDH1, DDN, FGF22, MRPL44, CRISPLD2, MVP, IFI6, TAS2R1, RAP1GAP2, SCAI, CLEC3B, VPS9D1, UAP1L1, FOXO4, SETD1A, ZNF492, IQSEC2, H3C2, TGFB3, PPT2, RNPEPL1

Set: flucloxacillin-3128
